Silenced gene: VPS51
Species: Homo sapiens
Database: CM4AI KOLF21J CRISPRi Gene Perturbation Atlas, Harmonizome

Up-regulated genes (281):
ABCA12, ABCC9, ABHD12B, ABRACL, ACAN, ACOT12, ADAD2, ADAM29, ADAMTSL5, ADAP2, ADAT3, ADCY10, ADH1A, ADRB3, AFF3, AJM1, ALKAL2, ALPK1, ANGPTL3, ANKRD37, ANKRD7, ARHGAP30, ARID5A, ARMC12, ARMCX6,
ATOH7, ATP1B2, ATP6V0A4, ATP6V1G2, BAP1, BCAM, BCS1L, BEAN1, BRI3, C1orf116, C1orf185, C2CD4B, C2orf80, C5orf58, C7, C7orf78, C9orf57, CACNG3, CAPS, CARMIL3, CCDC102A, CCDC47, CCDC61, CCL27, CCM2L,
CCNDBP1, CCT6A, CD274, CHI3L2, CHP2, CHRNG, CKB, CLPSL1, CLU, CMAS, COL15A1, CPA2, CRH, CRLF2, CXCL16, CXCR5, CYP2C18, DACT1, DCAF12L2, DGCR6L, DHRS2, DHX15, DNAH8, DNAJA2, DNM3,
DSC1, EEF1D, EEF1G, EGR2, ELAVL3, ENTPD8, ERH, F11, F7, FAM153A, FAM209B, FAM3B, FBLN1, FBLN5, FBXO6, FBXO7, FCF1, FGF22, FGF4, FMO3, FNIP1, FOLR1, FOXJ1, FTL, GCSAM,
GDI1, GJA3, GLOD5, GNA15, GNG10, GOPC, GPR22, GPX8, GRAMD2A, GRK7, H3C3, H4C1, HES2, HES3, HES4, HLF, HMGCLL1, HORMAD2, HP1BP3, HPX, HSPB6, IFI16, IGF2R, IL18R1, IL19,
ITIH4, ITM2B, JADE3, KLK13, LDLRAD2, LECT2, LMF2, LMNTD1, LOC114841035, LRRCC1, LSMEM1, LY6G6D, ME3, MEIOB, MMP3, MOB3A, MOS, MRPL43, MRPL53, MTCH1, MTR, MUC12, MYH7B, MYZAP, NAA38,
NACA2, NBPF8, NDST4, NEU4, NEURL1, NLRP1, NMB, NME8, NPPC, NT5DC4, NTNG1, NUPR1, OAZ3, OLAH, OPRL1, OR4F5, ORC5, PANX2, PAX6, PCDH12, PCP4L1, PDCD1LG2, PDZRN4, PEAR1, PHACTR2,
PIERCE2, PIN4, POU4F1, POU5F2, PPP1R9B, PRDM2, PRDM7, PRDX5, PRELP, PROC, PRR29, PRR35, PRSS22, PRXL2A, PSD4, PTGDR2, PTGES, PTOV1, PTPN23, PXT1, RAB13, RAB19, RAC1, RASAL3, RBM46,
RGS21, RIMBP2, RLN2, RMI1, RNASE13, RPL10, RPL12, RPL41, RPLP1, RPS15, RPS3, RPS9, RSPH10B2, S100A10, SAMD4A, SAP25, SAPCD1, SCRG1, SELENOF, SERPINE1, SIAH3, SLC22A14, SLC22A23, SLC22A24, SLC22A9,
SLC25A45, SLC25A6, SLC26A1, SLC39A13, SLC5A2, SMCO1, SMIM10L2A, SMIM14, SMIM17, SMPDL3B, SPI1, SPNS2, SPTAN1, STMN1, SYAP1, SYCP1, TBPL2, TCIRG1, TEX29, TGFB1I1, TGFB2, TGM1, TLCD2, TLDC2, TMEM117,
TMEM134, TMEM151A, TMEM221, TMEM238, TMEM50A, TMSB10, TP73, TRIM10, TRIM73, TTL, TUBA1C, UCMA, UGT2B4, UGT8, UNC45B, USP40, VPS13C, VSTM5, WDR17, WDR45, WNT5A, WSB2, YY2, ZBTB2, ZEB2,
ZFAND3, ZFP57, ZNF221, ZNF606, ZNF76, ZNF804B
